# TGFB3 Palatal shelves E15.5 GSE45568

Organism: Mus musculus
Source: Enrichr library RNA-Seq Disease Gene and Drug Signatures from GEO
Set type: genes differentially expressed between conditions of a GEO RNA-seq study
Resource: http://www.ncbi.nlm.nih.gov/geo/

Up-regulated or higher (497):
Zfta, Aamp, Abcf1, Abr, AC149090, AC152063, Acan, Acin1, Acsm4, Actb, Actg1, Actr1b, Adamts10, Adrm1, Akr1a1, Akt1, Aldh2, Anapc5, Ankrd13b, Ap2m1, Apbb1, Aplp1, Aplp2, Apoe, App,
Arglu1, Arhgap33, Arhgdia, Arhgef1, Atf4, Atf5, Atn1, Atp1a1, Atp6v0c, Atxn2l, Auts2, Bag6, Bcl7a, Bmp1, Bpifa1, Brd2, Cracd, Cadm1, Calb2, Calm1, Calm2, Calm3, Calr, Cbr2, Ccdc157,
Ccn1, Ccn2, Ccnd1, Ccnl2, Ccp110, Cd81, Cdc20, Cdc37, Cdk4, Cebpg, Celf3, Cfl1, Chadl, Chpf, Chst11, Cirbp, Ckap4, Ckb, Cldn11, Clic6, Clk1, Clstn1, Clu, Cnmd, Cnn3,
Col11a1, Col11a2, Col16a1, Col27a1, Col2a1, Col8a2, Col9a1, Col9a2, Col9a3, Comp, Cotl1, Cox4i1, Cox6a1, Cpe, Cpm, Cpsf6, Cpxm1, Crip2, Crmp1, Crocc2, Crtap, Csnk1d, Ctbp1, Cthrc1, Ctsd,
Ctxn1, Cyfip2, Cyp2f2, Cytl1, Dazap1, Dbn1, Dctn1, Ddost, Ddx39b, Ddx3x, Ddx5, Deup1, Dido1, Dpf2, Dpysl3, Dpysl5, Dtx3, Dynll2, Eaf1, Ebf2, Eef1a1, Eef2, Eif1, Eif2s3x, Eif3c,
Eif4a1, Eif4a3, Eif4g2, Eif4h, Eif5a, Elavl3, Ell3, Emilin1, Epb41, Epcam, Epyc, Ewsr1, Eya1, Eya2, Ezr, Fabp7, Fam107a, Fam53c, Fbrsl1, Fgfr3, Fgfrl1, Fkbp10, Fkbp4, Fkbp9, Fmod,
Foxc1, Foxg1, Foxj1, Foxp4, Fscn1, Fstl5, Fth1, Ftl1, Fubp1, Fus, Fzd9, Galm, Gapdh, Gata2, Gdi1, Gfy, Glyr1, Gm10052, Uba52rt, Gm12918, Gm15387, GM15662, Gm26992, Gm29216, Gm5641,
Gm7336, Gm9794, Gm9843, Gnai2, Gnao1, Gnb1, Gnb2, Gpc2, Grn, Gstm1, H2ax, H2az1, Hap1, Hapln1, Hba-a1, Hba-a2, Hbb-bs, Hbb-bt, Hdgf, Hdlbp, Hes6, Hgs, Hjurp, H13, Hmga1,
Hmgb2, Hmgn2, Hnrnpa0, Hnrnpa1, Hnrnpa2b1, Hnrnpab, Hnrnpdl, Hnrnph1, Hnrnpl, Hnrnpu, Homer2, Hsp90aa1, Hsp90ab1, Hspa5, Hspa8, Id3, Igf2, Igfbp5, Igsf8, Ik, Ina, Insm1, Ip6k2, Islr, Jpt1,
Jund, Kdm5c, Kdm6a, Klc1, Krt18, Krt8, Lars2, Ldhb, Leng8, Lhx2, Lmnb1, Loxl3, Lrrc23, Lrrc59, Luc7l3, Ly6e, Lyz2, Macroh2a1, Maged1, Maged2, Map1lc3b, Mapk8ip1, Mapk8ip2, Marcksl1, Mat2a,
Matn1, Matn3, Matn4, Maz, Mbd3, Mcf2l, Mcm7, Mdh2, Mdk, Med25, Meltf, Mfap2, Mfap4, Mgp, Midn, Morf4l2, Msi1, mt-Atp6, mt-Cytb, mt-Nd4, mt-Nd5, mt-Nd6, Mxd4, Myh14, Myl12b,
Nacc1, Ncapd2, Ndrg2, Nfix, Nherf1, Nhlh1, Nisch, Nnat, Nono, Nrep, Nsg1, Nsmf, Nt5dc2, Nudc, Oat, Oaz1, Odf2, Ogt, Olfm5, Os9, P3h1, P3h3, P4ha3, P4hb, Pabpn1,
Papss2, Parva, Pcbp1, Pcbp2, Pcbp4, Pcolce, Pdap1, Pdia4, Pdia6, Pfn1, Phb2, Phc2, Phgdh, Phldb1, Pigt, Pkdcc, Pkm, Plod3, Plppr3, Plxnb1, Pnisr, Pnn, Poldip3, Por, Ppia,
Prelp, Prkcsh, Psap, Psip1, Psmd2, Psmd3, Ptbp1, Ptges3, Ptma, Ptms, Ptov1, Puf60, Rab11b, Rab11fip4, Ran, Rangap1, Rap1gap2, Raver1, Rbm15b, Rbm5, Rbmx, Rbp1, Rcc2, Rcn3, Rfk,
Rhob, Rhoc, Rpl10-ps3, Rpl10a, Rpl18, Rpl18a, Rpl19, Rpl23a, Rpl27-ps3, Rpl28, Rpl29, Rpl3, Rpl31-ps8, Rpl35, Rpl36, Rpl37a, Rpl38, Rpl41, Rpl6, Rpl7a, Rplp0, Rplp1, Rplp2, Rpn1, Rpn2,
Rps10, Rps12, Rps14, Rps15, Rps2, Rps26, Rps6, Rps7, Rsrp1, Rtn1, Rtp1, Ruvbl2, Safb, Safb2, Saraf, Sbk1, Scaf1, Scarf2, Scrib, Scube3, Sdc3, Sec61a1, Selenom, Serf2, Serpinh1,
Sf1, Sf3b2, Sfpq, Sfrp1, Sfrp2, Six2, Slc22a17, Slc25a3, Slc27a2, Slc35d1, Slc38a2, Slc7a5, Smarcc2, Smarcd2, Sned1, Snrnp70, Snrpb, Sod1, Sorbs2, Sox11, Sox9, Sparc, Spint2, Sqstm1, Srcap,
Srrm1, Srrt, Srsf1, Srsf11, Srsf2, Srsf3, Srsf4, Srsf5, Srsf6, Stip1, Stmn1, Stmn2, Supt5, Susd5, Svopl, Synpo, Szrd1, Taok2, Tardbp, Tcf25, Tcf3, Tex15, Tgm2, Thbs3, Tkt,
Tle3, Tle5, Tmbim6, Tmem214, Tmsb4x, Tns2, Trp53, Tpm1, Tpm3, Tpt1-ps3, Traf4, Trim28, Trim66, Trpv4, Tsc22d1, Tshz1, Tshz2, Tst, Ttyh3, Tuba1a, Tuba1b, Tuba1c, Tubb5, Tubb2b, Tubb3,
Tubb4b, Txnip, Txnrd1, U2af2, Ubap2, Ubb, Ubc, Ube2i, Ube2s, Ubtf, Uchl1, Ucp2, Ugdh, Ugt2a1, Vasn, Vcp, Wdr6, Wwp2, Ywhae, Zfand3, Zmynd8, Zfp523

Down-regulated or lower (496):
6820431F20Rik, Ablim1, Acaca, Acap2, Acta2, Actc1, Actr2, Adgrl1, Adgrl2, Aff4, Ago2, Agtr2, Ahnak, Akap13, Alcam, Amotl1, Anapc1, Ankrd17, Antxr1, Anxa1, Anxa2, Apcdd1, Arcn1, Arfgef1, Arhgap28,
Arhgap29, Arhgap5, Arhgef12, Arl5a, Armcx4, Arrdc3, Ash1l, Asph, Aspn, Asprv1, Atl3, Atp2b4, Atrnl1, Atrx, Atxn7l3b, AW551984, Axl, Baz1b, BC100530, Birc6, Bmpr1a, Bmpr2, Bnip3, Bpnt2, Bptf,
Btf3, Btg1, Bzw1, Cachd1, Cacna1g, Cald1, Calu, Cask, Cav1, Cbx3, Cbx5, Ccnd2, Cd164, Cd34, Cd44, Cd93, Cdc42, Cdh11, Cdkn1c, Cdon, Cep350, Chd3, Clcn5, Cltc, Cnbp,
Cnot1, Cnot6l, Col10a1, Col12a1, Col14a1, Col17a1, Col1a1, Col1a2, Col25a1, Col26a1, Col3a1, Col4a1, Col4a2, Col5a1, Col5a2, Col6a1, Col6a2, Col6a3, Col7a1, Col8a1, Cops2, Coxfa4l2, Cpd, Crebbp, Csde1,
Csnk1a1, Ctnnb1, Cxcl12, Cxcl14, Dchs1, Dcn, Ddr2, Ddx17, Ddx3y, Ddx6, Dkk2, Dlg5, Dlk1, Dmkn, Dnmt3a, Dock1, Dsc3, Dsg1a, Dsp, Dst, Dync1h1, Eef1b2, Eef1g, Egfl6, Ehd2,
Eid1, Eif2s3y, Eif3e, Eif4g1, Emp1, Ep400, Epha3, Epha4, Epm2aip1, Erbin, Erdr1x, Fabp5, Fasn, Fat1, Fat4, Fbln2, Fbn1, Fbn2, Fgfr1, Fgfr2, Fibin, Flna, Flnb, Flnc, Fn1,
Fosl2, Frem1, Fstl1, Galnt1, Gas1, Gdi2, Gfra1, Gja1, Glg1, Gli3, Csnk2a1-ps3, Gm10123, Gm10443, Gm15500, Zbed6, Gm42715, Gm4332, Gnai3, Gpc3, Grb10, Grip2, Gxylt2, H3f3a, H3f3b, Hectd1,
Herc1, Herc2, Hmcn1, Hmgb1, Hmgcs1, Hsp90b1, Hspb1, Hspg2, Huwe1, Ibsp, Igf1, Igf1r, Igf2r, Igfbp3, Igsf10, Igsf3, Il6st, Ipo7, Itga4, Itga6, Itgav, Itgb1, Itm2a, Itm2b, Jak1,
Kat6a, Kctd12, Kdm5b, Kdm5d, Kdr, Kif1b, Kif26b, Kif5b, Kirrel1, Klhl9, Kmt2a, Kmt2d, Krt1, Krt10, Krt13, Krt14, Krt15, Krt4, Krt5, Krt6a, Krt77, Lama4, Lamb1, Lamc1, Laptm4a,
Ldha, Lgals1, Lhfpl2, Lifr, Limch1, Lmna, Lox, Loxl2, Lpp, Lrp1, Lrp6, Lrrc58, Lrrn1, Ltbp1, Ltbp4, Lum, Mab21l2, Macf1, Man1a2, Man2a1, Marcks, Matr3, Mbnl1, Mbnl2, Med13,
Mef2c, Megf6, Mest, Mga, Mib1, Mid1, Mki67, Mme, Mpdz, mt-Atp8, mt-Co1, mt-Co2, mt-Co3, mt-Nd1, mt-Nd3, Mycbp2, Myh10, Myh3, Myh8, Mylpf, Myo9a, Naa15, Naa50, Nckap1, Ncor1,
Ncor2, Nedd4, Nefl, Nefm, Nes, Net1, Nf1, Nfib, Ngfr, Nid1, Nipbl, Noct, Notch1, Notch3, Npm1, Npnt, Nrk, Nrp1, Nrp2, Nsd1, Nucks1, Nynrin, Odc1, Ogn, Olfml2a,
P4ha1, Pabpc1, Pafah1b1, Palld, Pam, Pank3, Pappa2, Pbrm1, Pcdh10, Pcdh18, Pcnx1, Pdgfra, Pdgfrb, Pdia3, Pdk1, Pds5b, Peg10, Peg3, Perp, Pgam1, Pgk1, Pgm5, Phip, Phldb2, Picalm,
Piezo2, Gpi1, Pkd1, Pkp1, Plagl1, Plec, Plpp3, Pls3, Plxna1, Postn, Ppl, Ppp1cb, Ppp3ca, Prpf8, Prrc2b, Prrc2c, Prrx1, Prss35, Psme4, Ptbp3, Ptch1, Pten, Ptgfrn, Ptk7, Ptpn13,
Ptprd, Ptprf, Ptprg, Pum2, Purb, Pxdn, Qki, Rab18, Rac1, Rack1, Rai14, Ranbp2, Rbms3, Rev3l, Rnd3, Ro60, Robo1, Robo2, Rpl13, Rpl22l1, Rpl23, Rpl30, Rpl31, Rpl34, Rpl39,
Rpl4, Rpl7, Rpl9, Rps12-ps3, Rps15a, Rps17, Rps18, Rps24, Rps27, Rps3a1, Rps4x, Rps6-ps4, Rps6ka3, Rrbp1, Rtn4, Ryk, S100a10, S1pr3, Scaf11, Scd2, Sec16a, Sema3d, Sema5a, Serbp1, Sesn3,
Setbp1, Setd5, Sfn, Sgms2, Sh3bgrl, Sh3glb1, Sh3pxd2a, Sh3pxd2b, Slc16a3, Slc2a1, Slc2a3, Slc38a6, Slit3, Smarca1, Smarca2, Smg1, Sostdc1, Sp1, Sparcl1, Spred1, Sptan1, Sptbn1, Srpk1, Ssr3, Stag2,
Stim2, Sulf1, Sumo2, Svil, Syncrip, Taok1, Tbx15, Tcf4, Tead1, Tenm3, Tenm4, Tgfbr3, Thbs1, Thbs2, Thsd4, Tln1, Tln2, Tm9sf3, Tmed7, Tmem123, Tmem132c, Tmem26, Tmpo, Tnc, Tnfrsf19,
Tnks2, Tnpo1, Tnrc18, Tnrc6b, Tns1, Top2b, Tpi1, Tpm4, Tpr, Tpt1, Trim29, Trio, Trip12, Trp63, Trps1, Trrap, Tspan9, Ttc3, Ttn, Twist1, Twist2, Ube2d3, Ube3a, Ubr4, Ubr5,
Usp34, Usp9x, Utrn, Uty, Vcan, Vcl, Vgll3, Wdfy3, Wnk1, Wnt5a, Wwtr1, Xpo1, Yap1, Yme1l1, Zbtb20, Zeb2, Zfhx4, Zfp266, Zfp36l1, Zfp704, Zfp106

Study: GSE45568
